Organism: Homo sapiens
Source: Enrichr library L1000 Kinase and GPCR Perturbations
Set type: genes differentially expressed after knockdown, knockout, mutation or overexpression of the named gene
Resource: https://clue.io/

Up-regulated or higher (300):
AASDHPPT, AASS, ABCE1, ABCF2, ABL2, ACSM1, ACTB, ACTL7A, ADAM18, ADAM20, ADAMTS5, AEN, AGFG2, ALPL, ANAPC10, ANAPC13, AOC4P, APEH, APOO, ARCN1, ARFGAP2, ARHGAP10, ARPC4, ARPC5L, ATAT1,
ATG3, ATIC, ATP5F1C, ATP5MC2, ATP5PD, B4GALT6, BCAT1, BET1L, BICDL1, BIN1, BTN1A1, C11orf68, C1QL1, CACNA2D1, CADM4, CALR, CAP2, CATSPERB, CAVIN2, CBLN1, CCDC92, CCNF, CD151, CD40LG, CD81,
CD93, CDC6, CDH4, CEP63, CEP68, CFAP74, CHKA, CHMP7, CHORDC1, CMPK1, CNR1, COL17A1, COX10, COX7C, CREB3, CRK, CTSE, CUX1, CYP19A1, CYP2R1, DBN1, DCUN1D4, DDHD2, DDX52, DET1,
DGLUCY, DGUOK, DHRS3, DLG5, DLGAP5, DNAI7, DNAJC16, DNM3, DOCK5, DOK2, DONSON, DPM2, DPYSL4, DRAM1, DTX2, DUSP13B, DUSP7, DYRK2, EDA2R, EFCAB6, EHD4, EIF3D, EIF4A1, EPPIN, ERAP1,
ERBB3, ERCC4, ESYT1, ETV6, EXOC7, FAM120C, FAM131A, FAM86C1P, FBXO34, FDX1, FGD6, FLNB, FOXD2, FPGS, FUBP1, G3BP1, GEMIN7, GGNBP2, GPATCH4, HCG4, HEMK1, HIF1A, HNF1A, HNRNPF, HOXD3,
HSF2BP, HYAL3, ICAM3, IL12RB1, INSIG1, IQCK, ISYNA1, ITGB6, KANSL3, KCNC3, KCND2, KCNIP1, KDM4D, KLHL29, KMT2A, KMT5A, KPNB1, KRT38, LAMA2, LARP1, LOC400084, LRP1B, LSM7, LYN, MAFK,
MAML3, MAN1B1, MARF1, MCM3AP-AS1, ME2, METTL4, MLYCD, MRFAP1L1, MSH3, MST1R, MTMR8, MTNR1B, MYCBP, MYLIP, MYO15A, MYO9B, NAA50, NDUFS6, NEUROD2, NEUROD6, NFRKB, NKIRAS2, NLE1, NLGN1, NPDC1,
NPHS2, NSF, NUBPL, OBP2A, ODR4, OR12D2, OR2S2, OR3A1, OR52A1, OR7A17, PAK1, PARP11, PCDHB1, PCDHGA3, PCDHGA8, PCYOX1L, PDCD6IP, PDIA5, PDXDC1, PER2, PFN1, PHF21A, PIGB, PIK3CG, PILRB,
PJA1, PKD2L1, PLEKHA2, PLPPR4, PMS2P5, POLR2D, POLR3D, PPARGC1A, PPIP5K1, PPP3CB, PPP4R1, PQBP1, PRDM10, PRKACG, PSCA, PSG7, PTCH1, PTGES3, PTPN2, PYCR1, RAB11A, RAB11FIP2, RAB11FIP3, RALBP1, RBMS2,
REEP4, REV1, RFC1, RHOC, RNPEP, RPN1, RPS15, SARDH, SC5D, SCRG1, SCUBE2, SERPINA3, SETDB1, SF3A3, SH2B2, SLC16A2, SLC26A6, SLC27A3, SLC2A8, SLC30A3, SLC41A3, SLC43A3, SLIRP, SLITRK3, SMAD4,
SMARCA1, SMG6, SNUPN, SNX19, SORCS3, SORL1, SPAG11A, SPATA6, SPIN2A, SPOP, SPTAN1, SRM, SRP72, SRPK2, SRRM1, SSX5, SSX7, STAT5A, STEAP1, STN1, STOM, SUZ12P1, TACC1, TCAF1, TCIRG1,
TMA16, TMSB10, TPD52L2, TRIM33, TRIP12, TUBG1, UCN, UNC119B, UROS, USP48, USP7, VARS1, VGLL3, WDR41, XPC, YIF1A, YWHAB, ZCCHC4, ZNF160, ZNF207, ZNF268, ZNF280A, ZNF280B, ZNF280D, ZNF665

Down-regulated or lower (300):
ABHD8, ABO, ADCY1, ADCYAP1R1, ADM, ADRA1B, AIPL1, AKAP5, ALDH3B2, ALOXE3, AMIGO2, APOL5, ARPIN, ARVCF, ASIC4, AVP, AVPR1A, B3GALT1, BARX2, BAZ2A, BMP15, BNC2, BOK, BRAF, C1GALT1,
C3orf36, CACNA1E, CACNA1I, CACNB4, CACNG2, CALB1, CAMK2A, CAMKV, CCDC28B, CCKAR, CCS, CD6, CD63, CDK11A, CDK5, CDS2, CEBPB, CELSR1, CEMP1, CEND1, CHRD, CHRM2, CHRNE, CNGB1, CNTRL,
CPA1, CPLANE1, CPLX2, CPTP, CRABP1, CRYBB1, CYP2U1, CYP7B1, DCAF17, DDX47, DENND1B, DEPTOR, DGKB, DIAPH2-AS1, DLG2, DNAI4, DNASE1L2, DND1, DNM2, DNMT3L, DNTTIP2, DOHH, DPY19L4, DRD1, DTX3,
DUS1L, DZANK1, ECH1, EDA, EDN2, EFNA2, EPHB6, ERICH1, ESS2, EZR, F2, FAM131B, FARSA, FASLG, FBXO28, FBXO9, FGF16, FGF4, FOXD1, FOXP3, FOXRED2, FUT5, GAB1, GABRA1, GABRA4,
GABRQ, GCK, GHSR, GJA8, GLI2, GNAO1, GP1BB, GRIK4, H1-3, H2BC3, HAL, HAND2, HCG4B, HCN2, HCRT, HCRTR2, HDC, HOXA2, HOXD13, HP1BP3, HPGDS, HSPB6, HTR2C, HTR3B, ICMT,
IFIH1, IGHV5-78, IRF1, JOSD1, JPH3, KCNA3, KCNMB2, KCNQ1DN, KCNS1, KIF11, KIR2DL2, KIR2DS2, KLK13, KRT8, KYAT1, LDB3, LGALS13, LGR5, LIM2, LMO1, LOC440792, LRAT, LZTR1, MAP3K20, MAP4K2,
MAPRE3, MARK3, MARK4, MARS1, MCM3, MEF2D, MKLN1, MLN, MOCS1, MPPED1, MS4A1, MTMR10, MYO7B, N4BP2L2-IT2, NCLN, NCR3, NDUFA13, NDUFA9, NECTIN1, NMBR, NPEPL1, NPHP4, NPPA, NPTX2, NPY5R,
NTNG1, NYX, OR11A1, OR2J2, OR2J3, P2RX6, PAX8, PDC, PDE6A, PDGFB, PDIA2, PELO, PEX5L, PFDN6, PLCL1, PLEKHA5, PLEKHS1, PLIN2, POU6F1, PPARD, PPIA, PRKCG, PRORP, PRRG3, PRX,
PSMD2, PTGER4, PTPRK, PTPRN, PTPRS, PYY, RAB26, RAD17, RAD23A, RANBP2, RANBP3, RAPGEF3, RB1, RND3, ROBO4, RPAIN, RPS3, RPS6KA6, RTEL1, RTL8C, SAA3P, SARS1, SCAND2P, SDC1, SEMA6B,
SENP5, SFRP5, SHFL, SIRT2, SLC17A4, SLC18A3, SLC19A4P, SLC1A6, SLC35C1, SLC35G2, SLC38A1, SLC5A6, SLC66A1, SLC7A5, SLC7A6, SLC9A3, SMAD1, SORBS1, SOX2, SPATA2, SSTR5, ST3GAL1, ST8SIA3, TAS2R4, TBKBP1,
TBX19, TBX4, TCF3, TEC, TERF2IP, TEX261, TFR2, THAP3, THRA, THUMPD2, TIMP1, TIMP3, TMEM8B, TNFRSF21, TNFRSF9, TOP3A, TOP3B, TPPP3, TPSD1, TRIM15, TRIM23, TRIM48, TRIM52, TRPV5, TSPAN4,
TTTY15, TWF1, VDR, VIM, VPS53, VSX1, WDR25, WDR26, WDR55, YBX2, YOD1, ZBTB22, ZFP36L2, ZNF214, ZNF222, ZNF223, ZNF286A, ZNF460, ZNF574, ZNF8, ZNF804A, ZNF814, ZNF821, ZP2, ZSWIM1

Gene set: STRADB knockdown 96h HCC515
